LJP006 HS578T 3H-AZD-8055-0.12
Homo sapiens, Enrichr library LINCS L1000 Chem Pert

Set type: genes differentially expressed after treatment with a drug or compound
Resource: https://clue.io/

Up-regulated or higher (36):
- AIM2 (absent in melanoma 2)
- ARID5B (AT-rich interaction domain 5B)
- CBLB (Cbl proto-oncogene B)
- DDX3Y (DEAD-box helicase 3 Y-linked)
- DSP (desmoplakin)
- DUSP6 (dual specificity phosphatase 6)
- EIF1AY (eukaryotic translation initiation factor 1A Y-linked)
- FABP4 (fatty acid binding protein 4)
- FEZ2 (fasciculation and elongation protein zeta 2)
- IRS1 (insulin receptor substrate 1)
- JUNB (JunB proto-oncogene, AP-1 transcription factor subunit)
- KDM3A (lysine demethylase 3A)
- KDM5D (lysine demethylase 5D)
- KLF4 (KLF transcription factor 4)
- KRT14 (keratin 14)
- KRT17 (keratin 17)
- LMNA (lamin A/C)
- MARCKS (myristoylated alanine rich protein kinase C substrate)
- MGAT4B (alpha-1,3-mannosyl-glycoprotein 4-beta-N-acetylglucosaminyltransferase B)
- NRIP1 (nuclear receptor interacting protein 1)
- OLFM1 (olfactomedin 1)
- PBX3 (PBX homeobox 3)
- PFKL (phosphofructokinase, liver type)
- PLPP3 (phospholipid phosphatase 3)
- PTN (pleiotrophin)
- RAB4A (RAB4A, member RAS oncogene family)
- RAPGEF2 (Rap guanine nucleotide exchange factor 2)
- SCGB2A2 (secretoglobin family 2A member 2)
- SELENOP (selenoprotein P)
- SESN1 (sestrin 1)
- SFRP1 (secreted frizzled related protein 1)
- SNAP25 (synaptosome associated protein 25)
- SOX9 (SRY-box transcription factor 9)
- STX1A (syntaxin 1A)
- TBC1D9 (TBC1 domain family member 9)
- VSNL1 (visinin like 1)

Down-regulated or lower (67):
- ABLIM1 (actin binding LIM protein 1)
- ALOX5 (arachidonate 5-lipoxygenase)
- AOC1 (amine oxidase copper containing 1)
- AQP3 (aquaporin 3 (Gill blood group))
- CCND2 (cyclin D2)
- CDC25A (cell division cycle 25A)
- CEACAM6 (CEA cell adhesion molecule 6)
- CFI (complement factor I)
- CLIC5 (CLIC family member 5)
- COL2A1 (collagen type II alpha 1 chain)
- CXCL8 (C-X-C motif chemokine ligand 8)
- CYP4B1 (cytochrome P450 family 4 subfamily B member 1)
- DCN (decorin)
- DDIT4 (DNA damage inducible transcript 4)
- DLK1 (delta like non-canonical Notch ligand 1)
- ECM1 (extracellular matrix protein 1)
- FGFR2 (fibroblast growth factor receptor 2)
- FGG (fibrinogen gamma chain)
- FKBP4 (FKBP prolyl isomerase 4)
- FOLR1 (folate receptor alpha)
- GOLT1B (golgi transport 1B)
- GPRC5A (G protein-coupled receptor class C group 5 member A)
- GSTA1 (glutathione S-transferase alpha 1)
- HMGCS1 (3-hydroxy-3-methylglutaryl-CoA synthase 1)
- HSPA1A (heat shock protein family A (Hsp70) member 1A)
- IGFBP2 (insulin like growth factor binding protein 2)
- IGFBP5 (insulin like growth factor binding protein 5)
- IL32 (interleukin 32)
- LEF1 (lymphoid enhancer binding factor 1)
- LYZ (lysozyme)
- MANSC1 (MANSC domain containing 1)
- MAOB (monoamine oxidase B)
- MARS1 (methionyl-tRNA synthetase 1)
- MAT2A (methionine adenosyltransferase 2A)
- MOXD1 (monooxygenase DBH like 1)
- MT1F (metallothionein 1F)
- MTF2 (metal response element binding transcription factor 2)
- NMU (neuromedin U)
- OLR1 (oxidized low density lipoprotein receptor 1)
- PCP4 (Purkinje cell protein 4)
- PECAM1 (platelet and endothelial cell adhesion molecule 1)
- PFKFB3 (6-phosphofructo-2-kinase/fructose-2,6-biphosphatase 3)
- PLLP (plasmolipin)
- PPP1R3C (protein phosphatase 1 regulatory subunit 3C)
- PRAME (PRAME nuclear receptor transcriptional regulator)
- PROM1 (prominin 1)
- PRPF4 (pre-mRNA splicing tri-snRNP complex factor PRPF4)
- PRR13 (proline rich 13)
- PSAT1 (phosphoserine aminotransferase 1)
- PSMA6 (proteasome 20S subunit alpha 6)
- ROBO1 (roundabout guidance receptor 1)
- RPS11 (ribosomal protein S11)
- S100P (S100 calcium binding protein P)
- SFTPA2 (surfactant protein A2)
- SFTPC (surfactant protein C)
- SORBS1 (sorbin and SH3 domain containing 1)
- SORL1 (sortilin related receptor 1)
- TACSTD2 (tumor associated calcium signal transducer 2)
- TFRC (transferrin receptor)
- THBS1 (thrombospondin 1)
- TMEM47 (transmembrane protein 47)
- TUBB2B (tubulin beta 2B class IIb)
- VAMP8 (vesicle associated membrane protein 8)
- VCAM1 (vascular cell adhesion molecule 1)
- VDAC1 (voltage dependent anion channel 1)
- WFDC1 (WAP four-disulfide core domain 1)
- XIST (X inactive specific transcript)
